Gene list: Markers Of CA4 Field In Hippocampal Formation PMID22996553
Species: Mus musculus
Database: Enrichr library HDSigDB Mouse 2021
Study: PMID:22996553
Set type: gene signatures collected for Huntington's disease research
Resource: https://www.hdinhd.org/

Genes (33):
Clec18a, Igf1, Abi3bp, B3gat2, Unc13c, Lcn8, Dcstamp, Adcyap1, Dmrt3, Cdh15, Angpt1, Tg, Cartpt, Podnl1, C4b, Aqp1, Wnt5a, Tnc, Osr1, Adra2a, Vav2, Fbln5, Gfap, Stk32b, Npnt,
Rasl12, Kcna6, Krt14, Cpne2, Trps1, Bhmt1b, Srpx, Prph
